# estropipate-6068

Organism: Homo sapiens
Source: Harmonizome dataset CMAP Signatures of Differentially Expressed Genes for Small Molecules
Set type: small molecule perturbation
Association: gene-small molecule associations by differential expression of gene following small molecule perturbation
Measurement: gene expression by microarray

Increased expression (100):
- AGFG2 (ArfGAP with FG repeats 2)
- ANGPT4 (angiopoietin 4)
- ARHGDIG (Rho GDP dissociation inhibitor gamma)
- ARR3 (arrestin 3)
- BAAT (bile acid-CoA:amino acid N-acyltransferase)
- BAIAP3 (BAI1 associated protein 3)
- BMP8B (bone morphogenetic protein 8b)
- C4BPA (complement component 4 binding protein alpha)
- CARD10 (caspase recruitment domain family member 10)
- CDC42EP3 (CDC42 effector protein 3)
- CDH6 (cadherin 6)
- CDKL1 (cyclin dependent kinase like 1)
- CEND1 (cell cycle exit and neuronal differentiation 1)
- COL5A2 (collagen type V alpha 2 chain)
- CRYGD (crystallin gamma D)
- CYP2D6 (cytochrome P450 family 2 subfamily D member 6 (gene/pseudogene))
- DGCR8 (DGCR8 microprocessor complex subunit)
- DGKG (diacylglycerol kinase gamma)
- DGKQ (diacylglycerol kinase theta)
- DIRAS3 (DIRAS family GTPase 3)
- DMTN (dematin actin binding protein)
- DOCK5 (dedicator of cytokinesis 5)
- EGR3 (early growth response 3)
- ELF5 (E74 like ETS transcription factor 5)
- EXOC6B (exocyst complex component 6B)
- FUT3 (fucosyltransferase 3 (Lewis blood group))
- GBP2 (guanylate binding protein 2)
- GK3 (glycerol kinase 3)
- GPR3 (G protein-coupled receptor 3)
- H4C1 (H4 clustered histone 1)
- HLA-DOA (major histocompatibility complex, class II, DO alpha)
- HPX (hemopexin)
- HR (HR lysine demethylase and nuclear receptor corepressor)
- HRG (histidine rich glycoprotein)
- IFI6 (interferon alpha inducible protein 6)
- IGHA1 (immunoglobulin heavy constant alpha 1)
- IL1B (interleukin 1 beta)
- ITPR1 (inositol 1,4,5-trisphosphate receptor type 1)
- JCAD (junctional cadherin 5 associated)
- KCNAB1 (potassium voltage-gated channel subfamily A regulatory beta subunit 1)
- KDM5D (lysine demethylase 5D)
- LEFTY2 (left-right determination factor 2)
- LIF (LIF interleukin 6 family cytokine)
- LLGL1 (LLGL scribble cell polarity complex component 1)
- LPL (lipoprotein lipase)
- LTB4R (leukotriene B4 receptor)
- MAOB (monoamine oxidase B)
- MAP2K7 (mitogen-activated protein kinase kinase 7)
- MEAK7 (MTOR associated protein MEAK7)
- MFSD6 (major facilitator superfamily domain containing 6)
- MLXIP (MLX interacting protein)
- MRPS18C (mitochondrial ribosomal protein S18C)
- MS4A1 (membrane spanning 4-domains A1)
- MTCL2 (microtubule crosslinking factor 2)
- MYCL (MYCL proto-oncogene, bHLH transcription factor)
- MYL4 (myosin light chain 4)
- NPPA (natriuretic peptide A)
- NR2E3 (nuclear receptor subfamily 2 group E member 3)
- NR5A2 (nuclear receptor subfamily 5 group A member 2)
- OPLAH (5-oxoprolinase, ATP-hydrolysing)
- OSGIN2 (oxidative stress induced growth inhibitor family member 2)
- OTOR (otoraplin)
- OVGP1 (oviductal glycoprotein 1)
- P2RX1 (purinergic receptor P2X 1)
- P2RY1 (purinergic receptor P2Y1)
- PCDHGA3 (protocadherin gamma subfamily A, 3)
- PGR (progesterone receptor)
- PLA2G2A (phospholipase A2 group IIA)
- POU5F1B (POU class 5 homeobox 1B)
- PPP1R37 (protein phosphatase 1 regulatory subunit 37)
- PRB1 (proline rich protein BstNI subfamily 1)
- PTGIS (prostaglandin I2 synthase)
- PVT1 (Pvt1 oncogene)
- RAB3B (RAB3B, member RAS oncogene family)
- RASSF2 (Ras association domain family member 2)
- REM1 (RRAD and GEM like GTPase 1)
- RORC (RAR related orphan receptor C)
- SCNN1B (sodium channel epithelial 1 subunit beta)
- SFI1 (SFI1 centrin binding protein)
- SFRP4 (secreted frizzled related protein 4)
- SHMT1 (serine hydroxymethyltransferase 1)
- SHOX2 (SHOX homeobox 2)
- SIPA1 (signal-induced proliferation-associated 1)
- SLC12A4 (solute carrier family 12 member 4)
- SLC15A1 (solute carrier family 15 member 1)
- SLC2A3 (solute carrier family 2 member 3)
- SLC2A5 (solute carrier family 2 member 5)
- SPRY4 (sprouty RTK signaling antagonist 4)
- SPTAN1 (spectrin alpha, non-erythrocytic 1)
- SULT4A1 (sulfotransferase family 4A member 1)
- TGM2 (transglutaminase 2)
- THEMIS2 (thymocyte selection associated family member 2)
- TLX3 (T cell leukemia homeobox 3)
- TMPRSS4 (transmembrane serine protease 4)
- TMT1A (thiol methyltransferase 1A)
- TRIO (trio Rho guanine nucleotide exchange factor)
- TSC22D2 (TSC22 domain family member 2)
- URB1 (URB1 ribosome biogenesis factor)
- USP53 (ubiquitin specific peptidase 53)
- ZNF197 (zinc finger protein 197)

Decreased expression (99):
DHX35, SMARCD3, KIF13A, ERCC6, C14orf93, CCDC186, STAG3L4, RAB40AL, ADAP2, SLC6A20, TAB1, EGFL7, KLF7, CRELD1, SLC66A1, KREMEN2, H2AC15, AGMAT, SLC2A6, ASPSCR1, CENPO, CHKB, PLAU, PLEKHF1, GUSBP3,
XDH, CBL, ROBO3, SHARPIN, NLRX1, CFAP45, HLA-J, DNAH17, ZNF205, H4C5, NT5E, VLDLR, SERPINA5, HNRNPA3P1, LRRC61, UBXN6, CHRM3, PTPRCAP, H4C4, HOXC10, PLCXD1, ADAM23, IFNA14, APOD, CRLF1,
LZTR1, PLEKHA6, COPZ2, PCDH12, TMEM209, CLDN1, LAX1, C5AR2, ZMAT5, RAB3IL1, FAAH, ZNF606, IRF2BP1, GEMIN8, SLC22A14, CEACAM4, HOXC5, LINC03124, ECHDC2, ONECUT2, RNF126P1, OLFML2A, TOM1, TRIM25, KRT24,
ZC3H3, ZDHHC14, IL22, WNT10B, SEMA6D, GPATCH2L, CIDEC, CXADR, MAST3, SLC12A8, DEF6, DNAAF11, TMEM121, LOC390998, GABRR2, PDE8B, IL12RB1, SLC17A2, TAOK1, CYP26A1, MMP3, CASD1, ZNF74, PSD4
